Organism: Homo sapiens
Source: Harmonizome dataset CMAP Signatures of Differentially Expressed Genes for Small Molecules
Set type: small molecule perturbation
Association: gene-small molecule associations by differential expression of gene following small molecule perturbation
Measurement: gene expression by microarray

Increased expression (99):
- ADRB2 (adrenoceptor beta 2)
- ALDH1L1 (aldehyde dehydrogenase 1 family member L1)
- ALDH6A1 (aldehyde dehydrogenase 6 family member A1)
- AMIGO2 (adhesion molecule with Ig like domain 2)
- AQP5 (aquaporin 5)
- ARHGAP33 (Rho GTPase activating protein 33)
- BIK (BCL2 interacting killer)
- BIRC3 (baculoviral IAP repeat containing 3)
- BTF3P11 (basic transcription factor 3 pseudogene 11)
- C1orf116 (chromosome 1 open reading frame 116)
- C2CD2L (C2CD2 like)
- CCDC57 (coiled-coil domain containing 57)
- CCL21 (C-C motif chemokine ligand 21)
- CCN1 (cellular communication network factor 1)
- CCZ1 (CCZ1 vacuolar protein trafficking and biogenesis associated)
- CD79B (CD79b molecule)
- CDK13 (cyclin dependent kinase 13)
- CDY1 (chromodomain Y-linked 1)
- CISH (cytokine inducible SH2 containing protein)
- CMKLR2 (chemerin chemokine-like receptor 2)
- COL11A1 (collagen type XI alpha 1 chain)
- CST1 (cystatin SN)
- CXCL1 (C-X-C motif chemokine ligand 1)
- CXCL2 (C-X-C motif chemokine ligand 2)
- CXCL8 (C-X-C motif chemokine ligand 8)
- CYTH3 (cytohesin 3)
- DGCR8 (DGCR8 microprocessor complex subunit)
- DKKL1 (dickkopf like acrosomal protein 1)
- DNAJC4 (DnaJ heat shock protein family (Hsp40) member C4)
- EDA (ectodysplasin A)
- EFCAB11 (EF-hand calcium binding domain 11)
- EML2 (EMAP like 2)
- ESR1 (estrogen receptor 1)
- EXO5 (exonuclease 5)
- F7 (coagulation factor VII)
- GAS7 (growth arrest specific 7)
- GPRC5B (G protein-coupled receptor class C group 5 member B)
- HLA-DPA1 (major histocompatibility complex, class II, DP alpha 1)
- HRK (harakiri, BCL2 interacting protein)
- IBA57 (iron-sulfur cluster assembly factor IBA57)
- ICOSLG (inducible T cell costimulator ligand)
- IL23A (interleukin 23 subunit alpha)
- IL6 (interleukin 6)
- INAVA (innate immunity activator)
- INSIG1 (insulin induced gene 1)
- JPH3 (junctophilin 3)
- KCNAB2 (potassium voltage-gated channel subfamily A regulatory beta subunit 2)
- KCNJ5 (potassium inwardly rectifying channel subfamily J member 5)
- KIDINS220 (kinase D interacting substrate 220)
- KLK12 (kallikrein related peptidase 12)
- KMO (kynurenine 3-monooxygenase)
- KRT7 (keratin 7)
- LAMC2 (laminin subunit gamma 2)
- MAP2K7 (mitogen-activated protein kinase kinase 7)
- MED25 (mediator complex subunit 25)
- MEF2D (myocyte enhancer factor 2D)
- MEGF6 (multiple EGF like domains 6)
- MELTF (melanotransferrin)
- MTCP1 (mature T cell proliferation 1)
- MYH3 (myosin heavy chain 3)
- MYO1B (myosin IB)
- NPHS2 (NPHS2 stomatin family member, podocin)
- OLR1 (oxidized low density lipoprotein receptor 1)
- OMG (oligodendrocyte myelin glycoprotein)
- OPRPN (opiorphin prepropeptide)
- PAX8 (paired box 8)
- PBOV1 (prostate and breast cancer overexpressed 1)
- PDGFA (platelet derived growth factor subunit A)
- PIK3IP1 (phosphoinositide-3-kinase interacting protein 1)
- POFUT1 (protein O-fucosyltransferase 1)
- PPFIA4 (PPFI scaffold protein A4)
- PRTN3 (proteinase 3)
- PTGS2 (prostaglandin-endoperoxide synthase 2)
- PTPRH (protein tyrosine phosphatase receptor type H)
- RAB11FIP3 (RAB11 family interacting protein 3)
- RAPGEFL1 (Rap guanine nucleotide exchange factor like 1)
- RARA (retinoic acid receptor alpha)
- RPL3L (ribosomal protein L3 like)
- S1PR1 (sphingosine-1-phosphate receptor 1)
- SCGB2A1 (secretoglobin family 2A member 1)
- SELENOP (selenoprotein P)
- SFTPB (surfactant protein B)
- SIGLEC8 (sialic acid binding Ig like lectin 8)
- SMARCA1 (SNF2 related chromatin remodeling ATPase 1)
- SMPD2 (sphingomyelin phosphodiesterase 2)
- SYT1 (synaptotagmin 1)
- TAL1 (TAL bHLH transcription factor 1, erythroid differentiation factor)
- TBX2 (T-box transcription factor 2)
- TGFB2 (transforming growth factor beta 2)
- TJP3 (tight junction protein 3)
- TNFAIP3 (TNF alpha induced protein 3)
- TNFRSF25 (TNF receptor superfamily member 25)
- TNIP1 (TNFAIP3 interacting protein 1)
- TOX (thymocyte selection associated high mobility group box)
- TTLL3 (tubulin tyrosine ligase like 3)
- UBE2I (ubiquitin conjugating enzyme E2 I)
- VAMP1 (vesicle associated membrane protein 1)
- VASH1 (vasohibin 1)
- ZNF280B (zinc finger protein 280B)

Decreased expression (99):
- PDE8B (phosphodiesterase 8B)
- C22orf46P (chromosome 22 open reading frame 46, pseudogene)
- IFT70A (intraflagellar transport 70A)
- PACSIN3 (protein kinase C and casein kinase substrate in neurons 3)
- CEMIP (cell migration inducing hyaluronidase 1)
- B3GNT2 (UDP-GlcNAc:betaGal beta-1,3-N-acetylglucosaminyltransferase 2)
- TTLL1 (TTL family tubulin polyglutamylase complex subunit L1)
- PRB3 (proline rich protein BstNI subfamily 3)
- APOBEC3C (apolipoprotein B mRNA editing enzyme catalytic subunit 3C)
- HP1BP3 (heterochromatin protein 1 binding protein 3)
- GRAMD1C (GRAM domain containing 1C)
- ID1 (inhibitor of DNA binding 1)
- MCC (MCC regulator of Wnt signaling pathway)
- XK (X-linked Kx blood group antigen, Kell and VPS13A binding protein)
- WDR62 (WD repeat domain 62)
- PARP3 (poly(ADP-ribose) polymerase family member 3)
- CYP7B1 (cytochrome P450 family 7 subfamily B member 1)
- AXIN1 (axin 1)
- ZSCAN2 (zinc finger and SCAN domain containing 2)
- EIF2S3 (eukaryotic translation initiation factor 2 subunit gamma)
- MCM3 (minichromosome maintenance complex component 3)
- NOX5 (NADPH oxidase 5)
- NDE1 (nudE neurodevelopment protein 1)
- SERPIND1 (serpin family D member 1)
- ZBTB6 (zinc finger and BTB domain containing 6)
- CTSD (cathepsin D)
- IFT54 (intraflagellar transport 54)
- ATF7IP2 (activating transcription factor 7 interacting protein 2)
- OSBP2 (oxysterol binding protein 2)
- NSUN6 (NOP2/Sun RNA methyltransferase 6)
- POLR2F (RNA polymerase II, I and III subunit F)
- LMCD1 (LIM and cysteine rich domains 1)
- SCD5 (stearoyl-CoA desaturase 5)
- ZNF529 (zinc finger protein 529)
- XRCC3 (X-ray repair cross complementing 3)
- DRC9 (dynein regulatory complex subunit 9)
- FKBP10 (FKBP prolyl isomerase 10)
- SLC20A2 (solute carrier family 20 member 2)
- EDIL3 (EGF like and discoidin domains 3)
- YY2 (YY2 transcription factor)
- IPO8 (importin 8)
- ORC1 (origin recognition complex subunit 1)
- ZBTB33 (zinc finger and BTB domain containing 33)
- CBX8 (chromobox 8)
- HSPA1L (heat shock protein family A (Hsp70) member 1 like)
- PALMD (palmdelphin)
- C1RL (complement C1r subcomponent like)
- TBC1D8B (TBC1 domain family member 8B)
- TAF12 (TATA-box binding protein associated factor 12)
- ULBP2 (UL16 binding protein 2)
- GPNMB (glycoprotein nmb)
- TRIM25 (tripartite motif containing 25)
- ZNF141 (zinc finger protein 141)
- TNFSF9 (TNF superfamily member 9)
- GTF2I (general transcription factor IIi)
- MAGEH1 (MAGE family member H1)
- DNAH7 (dynein axonemal heavy chain 7)
- CWF19L1 (CWF19 like cell cycle control factor 1)
- EXOC5 (exocyst complex component 5)
- GNL1 (G protein nucleolar 1)
- MXD3 (MAX dimerization protein 3)
- GDAP1 (ganglioside induced differentiation associated protein 1)
- SPEG (striated muscle enriched protein kinase)
- NPM3 (nucleophosmin/nucleoplasmin 3)
- RHPN1-AS1 (RHPN1 antisense RNA 1)
- UQCR10 (ubiquinol-cytochrome c reductase, complex III subunit X)
- HELZ (helicase with zinc finger)
- CPEB1 (cytoplasmic polyadenylation element binding protein 1)
- PARPBP (PARP1 binding protein)
- VEZT (vezatin, adherens junctions transmembrane protein)
- TRAPPC13 (trafficking protein particle complex subunit 13)
- FBXW7 (F-box and WD repeat domain containing 7)
- TSPAN1 (tetraspanin 1)
- NFKBIL1 (NFKB inhibitor like 1)
- C1orf35 (chromosome 1 open reading frame 35)
- CHM (CHM Rab escort protein)
- RIBC2 (RIB43A domain with coiled-coils 2)
- ADGRG6 (adhesion G protein-coupled receptor G6)
- GALNT14 (polypeptide N-acetylgalactosaminyltransferase 14)
- ARL15 (ARF like GTPase 15)
- MAPK12 (mitogen-activated protein kinase 12)
- KPNA5 (karyopherin subunit alpha 5)
- SENP2 (SUMO specific peptidase 2)
- IFT140 (intraflagellar transport 140)
- MACF1 (microtubule actin crosslinking factor 1)
- KDM8 (lysine demethylase 8 (putative))
- DLL3 (delta like canonical Notch ligand 3)
- KNTC1 (kinetochore associated 1)
- FAM184A (family with sequence similarity 184 member A)
- BFSP1 (beaded filament structural protein 1)
- NDP (norrin cystine knot growth factor NDP)
- DNAL4 (dynein axonemal light chain 4)
- THRAP3 (thyroid hormone receptor associated protein 3)
- ANKFY1 (ankyrin repeat and FYVE domain containing 1)
- ADAT1 (adenosine deaminase tRNA specific 1)
- MECR (mitochondrial trans-2-enoyl-CoA reductase)
- H2BC12L (H2B clustered histone 12 like)
- GPR87 (G protein-coupled receptor 87)
- PSMC3 (proteasome 26S subunit, ATPase 3)

Gene set: promethazine-6717
